Gene set: BB-36-LB57_0.1uM
Species: Homo sapiens
Database: Harmonizome dataset NIBR DRUG-seq U2OS MoA Box Gene Expression Profiles
Description: Dose=0.1uM (Novartis)
Set type: drug perturbation
Association: gene-drug perturbation associations by differential expression of gene following drug perturbation
Measurement: gene expression by RNA-seq

Increased expression (5):
- SLC6A3 (solute carrier family 6 member 3)
- RPS28 (ribosomal protein S28)
- RPL11 (ribosomal protein L11)
- LGALS1 (galectin 1)
- PFDN5 (prefoldin subunit 5)

Decreased expression (1):
- TUBGCP4 (tubulin gamma complex component 4)
